Nevirapine_NCI-H460
Homo sapiens, Harmonizome dataset Tahoe Therapeutics Tahoe 100M Perturbation Atlas

Nevirapine perturbation in NCI-H460 cell line (Tahoe Therapeutics)

Set type: drug perturbation
Association: gene-drug perturbation associations by differential expression of gene following drug perturbation
Measurement: gene expression by RNA-seq

Increased expression (100):
CDH11, TXNRD1, GDA, ASPH, NAMPT, NEK7, GRAMD1B, SPOCK1, TRIO, COL8A1, EFNA5, NRCAM, RTN4, HSP90AB1, EPB41L3, CTSC, SLC7A11, CD109, SPTBN1, TBC1D8, FNDC3B, TNPO1, CRIM1, SLC39A8, CXCL8,
PSD3, SAMD4A, MYOF, CENPF, AGFG1, SERPINB2, RASSF8, ENAH, CARD16, ITGB1, PTPN12, TGFBR1, ARHGAP29, DCBLD2, HNRNPA2B1, ZEB2, TOP2A, SRGAP1, BCAR3, RPL3, ASPM, PTEN, LAMC1, GPRC5A, ELL2,
ANKRD28, ATP13A3, MFF, COL5A2, PCBP2, MKI67, DHX9, TMX4, RAB3B, ADAM9, ANKRD11, USP9X, SEMA3A, FLNB, MCL1, WDFY2, NPM1, KDM6A, WDR43, PTGR1, DOCK4, NCKAP1, PABPC1, LAMA1, DST,
GPAT3, MSN, HIF1A, CYP1B1, CDK6, SFPQ, PALLD, TFPI2, ECT2, ANLN, XPO1, GPRIN3, AP1S3, RBM39, ADAM17, EZR, PTK2, TBXT, LPGAT1, CDC42BPA, COL4A6, CDK17, BDNF, HNRNPH1, MED13L

Decreased expression (100):
CD55, PDE4D, HSP90B1, VIM, TPT1, TMSB10, PDE3A, RPS6, DPP10, RPL37A, RPLP1, PITPNC1, LSAMP, RPS8, NALF1, RPL31, RPL26, RPL35A, RPS12, PRKN, FN1, PDE10A, RPS19, FTL, WARS1,
RPL9, P3H2, ZC3HAV1, FNDC3A, GAPDH, PRELID2, HERC4, RPS24, CDH13, GBE1, PTMA, ATP1B3, MAP7, RPS3, RPL12, RPS27A, DHRSX, RPL7A, AUTS2, NBEAL1, RPL37, AGAP1, DENND1A, MT2A, RPL34,
PTPRM, RPS27, RPS23, RAD51B, RPL36A, HLA-B, IMMP2L, RPS29, RPL38, ADARB2, RPL36, PCDH15, S100A6, CUX1, RABGEF1, RPL19, SOX4, RPLP2, RPS21, WSB1, ADGRD1, SMAD2, P4HB, OASL, TENM2,
NAP1L1, AGTPBP1, NCKAP5, IFIH1, XYLT1, NR4A2, FNIP1, SQSTM1, RPS25, RPS16, AEBP2, RPLP0, RPL35, RBMS3, RPS14, BTG1, MTHFD1L, ARHGEF10, RACK1, RPS17, RIGI, RPL11, GLRX, IL6, CADM2
